# LJP007 PC3 24H-GSK-1059615-10

Organism: Homo sapiens
Source: Enrichr library LINCS L1000 Chem Pert
Set type: genes differentially expressed after treatment with a drug or compound
Resource: https://clue.io/

Up-regulated or higher (74):
- ADAM28 (ADAM metallopeptidase domain 28)
- AGR2 (anterior gradient 2, protein disulphide isomerase family member)
- ANK3 (ankyrin 3)
- AQP3 (aquaporin 3 (Gill blood group))
- ATF4 (activating transcription factor 4)
- BHLHE41 (basic helix-loop-helix family member e41)
- C2CD2 (C2 calcium dependent domain containing 2)
- CCNG2 (cyclin G2)
- CDK19 (cyclin dependent kinase 19)
- CDKN1A (cyclin dependent kinase inhibitor 1A)
- CEACAM6 (CEA cell adhesion molecule 6)
- CLCN3 (Cl-/H+ antiporter 3)
- COL4A1 (collagen type IV alpha 1 chain)
- COL4A2 (collagen type IV alpha 2 chain)
- CREB3L1 (cAMP responsive element binding protein 3 like 1)
- CSGALNACT1 (chondroitin sulfate N-acetylgalactosaminyltransferase 1)
- CXCL5 (C-X-C motif chemokine ligand 5)
- DDX17 (DEAD-box helicase 17)
- DNAJB9 (DnaJ heat shock protein family (Hsp40) member B9)
- DNAJC12 (DnaJ heat shock protein family (Hsp40) member C12)
- EIF2AK3 (eukaryotic translation initiation factor 2 alpha kinase 3)
- EIF4B (eukaryotic translation initiation factor 4B)
- ERP29 (endoplasmic reticulum protein 29)
- FOXO4 (forkhead box O4)
- GABRP (gamma-aminobutyric acid type A receptor subunit pi)
- HDAC6 (histone deacetylase 6)
- HECA (HECA ribonucleoprotein granule regulator)
- IDO1 (indoleamine 2,3-dioxygenase 1)
- ITGB6 (integrin subunit beta 6)
- KCNN4 (potassium calcium-activated channel subfamily N member 4)
- KRT7 (keratin 7)
- LBH (LBH regulator of Wnt signaling pathway)
- LITAF (lipopolysaccharide induced TNF factor)
- MAFF (MAF bZIP transcription factor F)
- MCOLN1 (mucolipin TRP cation channel 1)
- MFAP5 (microfibril associated protein 5)
- MMP7 (matrix metallopeptidase 7)
- MSL1 (MSL complex subunit 1)
- NBPF10 (NBPF member 10)
- NLRP2 (NLR family pyrin domain containing 2)
- NNMT (nicotinamide N-methyltransferase)
- NOTCH2NLA (notch 2 N-terminal like A)
- NR4A2 (nuclear receptor subfamily 4 group A member 2)
- OLFML2A (olfactomedin like 2A)
- P4HTM (prolyl 4-hydroxylase, transmembrane)
- PDCD4 (programmed cell death 4)
- PDE4DIP (phosphodiesterase 4D interacting protein)
- PIK3IP1 (phosphoinositide-3-kinase interacting protein 1)
- PNKP (polynucleotide kinase 3'-phosphatase)
- RABAC1 (Rab acceptor 1)
- ROBO1 (roundabout guidance receptor 1)
- SAT1 (spermidine/spermine N1-acetyltransferase 1)
- SEC62 (SEC62 preprotein translocation factor)
- SEL1L3 (SEL1L family member 3)
- SELENOP (selenoprotein P)
- SEMA3C (semaphorin 3C)
- SERINC3 (serine incorporator 3)
- SIK1 (salt inducible kinase 1)
- SLC1A1 (solute carrier family 1 member 1)
- SLC2A10 (solute carrier family 2 member 10)
- SPATA20 (spermatogenesis associated 20)
- SYBU (syntabulin)
- TNFAIP6 (TNF alpha induced protein 6)
- TPP1 (tripeptidyl peptidase 1)
- TSC22D3 (TSC22 domain family member 3)
- TSPAN13 (tetraspanin 13)
- TXNIP (thioredoxin interacting protein)
- USP6NL (USP6 N-terminal like)
- VCAM1 (vascular cell adhesion molecule 1)
- WDR45 (WD repeat domain 45)
- XBP1 (X-box binding protein 1)
- YIPF3 (Yip1 domain family member 3)
- YPEL5 (yippee like 5)
- ZNF331 (zinc finger protein 331)

Down-regulated or lower (82):
- ACOT7 (acyl-CoA thioesterase 7)
- ADIRF (adipogenesis regulatory factor)
- AK4 (adenylate kinase 4)
- AKAP12 (A-kinase anchoring protein 12)
- ALDH1A2 (aldehyde dehydrogenase 1 family member A2)
- ALDH1A3 (aldehyde dehydrogenase 1 family member A3)
- ANPEP (alanyl aminopeptidase, membrane)
- ATP5MC3 (ATP synthase membrane subunit c locus 3)
- BNIP3 (BCL2 interacting protein 3)
- CCNE2 (cyclin E2)
- CDC25A (cell division cycle 25A)
- CDK4 (cyclin dependent kinase 4)
- CELF2 (CUGBP Elav-like family member 2)
- CILP (cartilage intermediate layer protein)
- CTSC (cathepsin C)
- CX3CR1 (C-X3-C motif chemokine receptor 1)
- DCTPP1 (dCTP pyrophosphatase 1)
- DPYSL2 (dihydropyrimidinase like 2)
- DPYSL3 (dihydropyrimidinase like 3)
- DTL (denticleless E3 ubiquitin protein ligase adapter)
- EBP (EBP cholestenol delta-isomerase)
- ENO1 (enolase 1)
- FABP5 (fatty acid binding protein 5)
- FH (fumarate hydratase)
- FLNC (filamin C)
- FOSL1 (FOS like 1, AP-1 transcription factor subunit)
- GAL (galanin and GMAP prepropeptide)
- GINS1 (GINS complex subunit 1)
- GINS2 (GINS complex subunit 2)
- GPI (glucose-6-phosphate isomerase)
- GYG1 (glycogenin 1)
- HSPH1 (heat shock protein family H (Hsp110) member 1)
- IDH2 (isocitrate dehydrogenase (NADP(+)) 2)
- IFITM3 (interferon induced transmembrane protein 3)
- JPT1 (Jupiter microtubule associated homolog 1)
- KRT1 (keratin 1)
- LMNB1 (lamin B1)
- LSM5 (LSM5 homolog, U6 small nuclear RNA and mRNA degradation associated)
- MALL (mal, T cell differentiation protein like)
- MATN2 (matrilin 2)
- MCM2 (minichromosome maintenance complex component 2)
- MCM4 (minichromosome maintenance complex component 4)
- MCM6 (minichromosome maintenance complex component 6)
- MICU2 (mitochondrial calcium uptake 2)
- MLANA (melan-A)
- MLLT11 (MLLT11 transcription factor 7 cofactor)
- MRPL57 (mitochondrial ribosomal protein L57)
- MYH10 (myosin heavy chain 10)
- NDN (necdin, MAGE family member)
- NDUFAB1 (NADH:ubiquinone oxidoreductase subunit AB1)
- NQO1 (NAD(P)H quinone dehydrogenase 1)
- NREP (neuronal regeneration related protein)
- ODC1 (ornithine decarboxylase 1)
- PAICS (phosphoribosylaminoimidazole carboxylase and phosphoribosylaminoimidazolesuccinocarboxamide synthase)
- PCLAF (PCNA clamp associated factor)
- PCNA (proliferating cell nuclear antigen)
- PGAM1 (phosphoglycerate mutase 1)
- PGK1 (phosphoglycerate kinase 1)
- PKIA (cAMP-dependent protein kinase inhibitor alpha)
- PLN (phospholamban)
- POLE2 (DNA polymerase epsilon 2, accessory subunit)
- PRDX2 (peroxiredoxin 2)
- PSMD14 (proteasome 26S subunit, non-ATPase 14)
- RBP1 (retinol binding protein 1)
- RELN (reelin)
- RGS2 (regulator of G protein signaling 2)
- RRM2 (ribonucleotide reductase regulatory subunit M2)
- SERPINE2 (serpin family E member 2)
- SFN (stratifin)
- SLC16A3 (solute carrier family 16 member 3)
- SLIRP (SRA stem-loop interacting RNA binding protein)
- SNCA (synuclein alpha)
- SNX10 (sorting nexin 10)
- STMN1 (stathmin 1)
- TFDP1 (transcription factor Dp-1)
- TIMM8B (translocase of inner mitochondrial membrane 8 homolog B)
- TMSB15A (thymosin beta 15A)
- TSPYL5 (TSPY like 5)
- TUBB2A (tubulin beta 2A class IIa)
- TYMS (thymidylate synthetase)
- UCHL3 (ubiquitin C-terminal hydrolase L3)
- WWTR1 (WW domain containing transcription regulator 1)
